Organism: Homo sapiens
Source: Enrichr library LINCS L1000 Chem Pert
Set type: genes differentially expressed after treatment with a drug or compound
Resource: https://clue.io/

Up-regulated or higher (73):
- AAK1 (AP2 associated kinase 1)
- ADA (adenosine deaminase)
- ADCYAP1 (adenylate cyclase activating polypeptide 1)
- ADH5 (alcohol dehydrogenase 5 (class III), chi polypeptide)
- ALDH1A3 (aldehyde dehydrogenase 1 family member A3)
- ALG12 (ALG12 alpha-1,6-mannosyltransferase)
- AMDHD2 (amidohydrolase domain containing 2)
- AOX1 (aldehyde oxidase 1)
- AP3S2 (adaptor related protein complex 3 subunit sigma 2)
- ARHGEF3 (Rho guanine nucleotide exchange factor 3)
- ARID4B (AT-rich interaction domain 4B)
- ARSD (arylsulfatase D)
- ASPN (asporin)
- ASRGL1 (asparaginase and isoaspartyl peptidase 1)
- ATP2A3 (ATPase sarcoplasmic/endoplasmic reticulum Ca2+ transporting 3)
- ATXN2L (ataxin 2 like)
- BAX (BCL2 associated X, apoptosis regulator)
- BCL6 (BCL6 transcription repressor)
- BET1 (Bet1 golgi vesicular membrane trafficking protein)
- C2CD5 (C2 calcium dependent domain containing 5)
- C5 (complement C5)
- CCL17 (C-C motif chemokine ligand 17)
- CCL25 (C-C motif chemokine ligand 25)
- CDH3 (cadherin 3)
- CDHR1 (cadherin related family member 1)
- CEP104 (centrosomal protein 104)
- CEP68 (centrosomal protein 68)
- CFH (complement factor H)
- CLEC4A (C-type lectin domain family 4 member A)
- CLU (clusterin)
- CNTN1 (contactin 1)
- DCAF10 (DDB1 and CUL4 associated factor 10)
- DNTTIP2 (deoxynucleotidyltransferase terminal interacting protein 2)
- DPM2 (dolichyl-phosphate mannosyltransferase subunit 2, regulatory)
- EIF4B (eukaryotic translation initiation factor 4B)
- ELF5 (E74 like ETS transcription factor 5)
- ENSA (endosulfine alpha)
- ENTREP3 (endosomal transmembrane epsin interactor 3)
- FAM149B1 (family with sequence similarity 149 member B1)
- FBXO9 (F-box protein 9)
- GAPDH (glyceraldehyde-3-phosphate dehydrogenase)
- GNAQ (G protein subunit alpha q)
- GPATCH1 (G-patch domain containing 1)
- GRIK1 (glutamate ionotropic receptor kainate type subunit 1)
- GYS1 (glycogen synthase 1)
- HDAC6 (histone deacetylase 6)
- HDC (histidine decarboxylase)
- HSD17B11 (hydroxysteroid 17-beta dehydrogenase 11)
- IL27RA (interleukin 27 receptor subunit alpha)
- ITGA4 (integrin subunit alpha 4)
- ITGB5 (integrin subunit beta 5)
- JUN (Jun proto-oncogene, AP-1 transcription factor subunit)
- KCNK5 (potassium two pore domain channel subfamily K member 5)
- KIF5C (kinesin family member 5C)
- KRT8P12 (keratin 8 pseudogene 12)
- MAIP1 (matrix AAA peptidase interacting protein 1)
- MARCKS (myristoylated alanine rich protein kinase C substrate)
- MIA2 (MIA SH3 domain ER export factor 2)
- MNAT1 (MNAT1 component of CDK activating kinase)
- NOS3 (nitric oxide synthase 3)
- PMS2P5 (PMS1 homolog 2, mismatch repair system component pseudogene 5)
- POLE2 (DNA polymerase epsilon 2, accessory subunit)
- SLC27A3 (solute carrier family 27 member 3)
- SMC1A (structural maintenance of chromosomes 1A)
- TAOK2 (TAO kinase 2)
- TBC1D1 (TBC1 domain family member 1)
- TM4SF1 (transmembrane 4 L six family member 1)
- UBE2C (ubiquitin conjugating enzyme E2 C)
- VWA7 (von Willebrand factor A domain containing 7)
- XK (X-linked Kx blood group antigen, Kell and VPS13A binding protein)
- XPNPEP2 (X-prolyl aminopeptidase 2)
- ZNF33B (zinc finger protein 33B)
- ZWINT (ZW10 interacting kinetochore protein)

Down-regulated or lower (25):
ADAM17, GATA3, LINC01565, GPD2, CENPM, GLUL, HLA-DOA, KIAA0319L, CDK16, ECPAS, FAS, HADHA, ARFRP1, IGFBP3, BGN, NTRK2, RRP1B, DCAF7, COPZ1, HBS1L, KRT12, HLA-DMA, CYP2A7, BRF2, OGDH

Set: CPC013 A375 6H-BRD-A90643929-10.0
